Organism: Homo sapiens
Source: Enrichr library RummaGEO DrugPerturbations 2025
Set type: genes differentially expressed after treatment with a drug or compound
Resource: https://rummageo.com/

Up-regulated or higher (448):
FAN1, ZC3H11A, STMN1, NUAK2, SLC44A2, PPM1K, C10orf71, DIPK1B, ANXA11, CNOT9, CYFIP1, WDR11, BBS2, RALGDS, WDFY3, MIPEP, ARRDC2, CEMIP, FBXW4, PLCL2, MTRES1, ADAMTS7, CDKL1, ZFYVE1, STK17A,
RPL10A, ANK1, ARHGAP45, FBXO21, PAX5, CPNE2, TAGAP, TSPAN14, SYNE2, PTPRE, DOK7, VSIG1, ISG20, RIPOR2, EZR, NCOA3, ADTRP, RAG1, ABHD15, MAN2A1, BRD1, THOP1, LIMD2, SLC14A1, NATD1,
SUSD3, CD37, BTG2, TMEM131L, TNFRSF17, CCNG2, TJP2, ABR, TPCN1, CLMB, APBB2, FCMR, ST14, STARD9, TIMP1, KANSL1, SUDS3, JAK1, SLC16A11, PACS2, EHD1, ITIH4, AFF3, HLA-DOA, SHROOM3,
CSNK1E, SNX29, YBX3, RHOH, HRK, VDR, MICALL2, DLGAP4, ERC1, KCNV1, YPEL3, ZBTB48, ZBED1, DMD, PDE10A, CAMK4, MXD3, TMEM98, AKAP7, FAM3B, IGFBP4, B4GALT5, PCDH9, LDLRAD1, SPRING1,
AKAP12, MFGE8, LDLRAD4, GNA12, FKBP5, EPB41, CELF1, COL11A2, SDHA, ARID5A, CSGALNACT1, TCF7L1, OAS2, PLEKHG1, SLC43A2, DCAF12, RPUSD4, CEBPD, FCGBP, FLNB, LGMN, CIPC, MTMR1, GCSAM, P4HA2,
BCL7A, APOL3, VOPP1, IL16, ETS1, UCKL1, NEIL1, KCNJ18, SKAP1, SLC26A1, CDC25B, AACS, BICD2, RAB11A, CD59, ASXL1, PLEKHA2, AMFR, GNG7, ACSS1, MMP12, PRG2, BPHL, CARHSP1, STK10,
TRIM55, FCAR, GMFG, ORAI2, CXCR4, MGAT5, TMEM204, RAPGEF1, TG, BAZ2A, PNPLA2, WHRN, FAM53B, GALNT2, JADE2, PTGR3, GNB1L, RASGRP3, FLT1, PPM1L, BCL2, BACH2, IFT57, MPRIP, FOXP1,
LHPP, S1PR4, ZBTB3, CARS1, PRDM15, TCF7, KANK2, SUN2, PTP4A3, FAM90A1, DENND11, TP53INP1, GATD3, POU2AF1, CYP3A43, NHERF1, SLC2A11, WDTC1, WDFY4, SH3TC1, PPIF, TEKT2, HERC2, KLHL21, ELAPOR1,
EIF4A2, TAPT1, ARPP21, LPIN1, CDHR3, RNFT2, HDAC7, FLT3, GADD45A, AP3B1, TNFRSF21, TRAPPC10, SEMA4D, UBAC2, MLXIP, FBXW8, SNTB1, THEMIS2, PBXIP1, UBE2J1, CARD19, CD38, BCAS4, GAB3, TGIF1,
RNF152, TTC7A, COQ8A, FLII, LEF1, HHAT, LONP1, MAD1L1, ZNF101, SSBP2, GPR157, ACSF3, SSBP3, DEPP1, CMTM7, SYNE3, CHST15, CASTOR2, CD79B, CLSTN1, LAIR1, TMEM123, TMEM120A, BIRC3, NUP88,
ABLIM2, EDC3, RNF213, SLC44A1, TLE1, XBP1, VANGL2, PLXND1, SLC44A5, RUBCNL, KIF5A, INSR, BMF, TMPRSS3, ZHX2, EIF2AK1, CNNM3, NYNRIN, CD27, LAMA1, BRD3OS, AFF1, ABLIM1, MRO, CYTH1,
LTB, JCHAIN, GAS7, ERGIC1, CDHR1, ZBTB44, LRIG1, TRPM2, CD81, FAM177B, CYTH3, RPL13A, RXRA, CTDSP2, SPTBN1, HOMER2, SLC8B1, HEXD, PUM1, STARD13, KCNN3, ABCA1, DENND2A, AGPAT3, STK38,
DNMBP, HSH2D, ST3GAL5, ATP8A1, SLC5A5, SEPTIN9, CREBRF, RB1CC1, RITA1, H2AC21, MROH1, SORT1, CALCOCO1, HBP1, KLHDC3, DAB2IP, BMP3, CHMP7, RAG2, GLUL, PPFIBP2, SLC20A2, HIP1R, SMAD1, HDHD2,
MFNG, LRRC75B, FSCN2, CABLES1, PINK1, SOX4, TRIM44, TMX4, TNRC6C, RAB37, BUB1B-PAK6, CPSF6, SELL, HIP1, RASGRP2, KREMEN1, TIFA, C14orf132, RASAL1, KLHDC4, TESC, PRKX, SLC9A7, IVNS1ABP, PELI2,
H1-10, KCTD17, DCAF5, SINHCAF, PVRIG, ZBED8, CTSF, FAM78A, BCR, RIMS3, CD9, RASSF6, FANCI, TBC1D2B, GALNS, PLA2G15, GUCD1, EBF1, HMCES, CRACR2A, SYK, PRKCB, SH3BP4, PHF21A, PIM2,
MYO9B, RORA, TRAPPC2L, ALDH5A1, CCR7, ZNF496, CYTH2, RNF212, SLFN13, RCSD1, PTPRG, TMCC2, FBP1, UMODL1, KANSL1L, AFF2, STMN4, FGD3, TLE5, GLRX, RABGAP1L, LBR, PLAAT4, RIPOR1, LYST,
NR6A1, GRHPR, NR5A1, RBM33, GRK2, PPP2R3B, ZDHHC14, OR51L1, CIITA, TCL1A, TRIO, TACC3, ELOVL6, KCNH1, TRIB2, GNAZ, ZDHHC24, ANKRD10, UPK3BL1, COL9A3, REXO2, PIGU, SORL1, MYB, BMP7,
SRSF2, CHAD, DGKD, FNBP1, TCF20, LRRC19, MARCHF3, MTMR10, MARCHF8, CBLN3, TRIB3, PACS1, RNF166, NAV2, RNF41, NPTX1, KAZN, WDR81, CRTAC1, MBTD1, ST6GAL1, MID1IP1, SNED1

Down-regulated or lower (462):
CHD3 ASCC1 LILRA4 MPEG1 LILRB4 EPS15L1 PLD4 RNASEH2A ETV4 CTSC SOAT2 DOCK7 EIF3C RGS2 MAST3 FCRLA CTSZ BEND4 BHLHE40 GMPPB CRYM NOTCH2 ACTR3 PRMT2IP TEX261
DTX4 SEPSECS CHCHD3 SIDT2 MRPL30 ARHGAP44 CYB561A3 TUBG1 PSAT1 AP1G1 ZHX3 BMPR2 CLTC SAMHD1 PLOD1 ITM2C ATG4C SLC26A7 PRPF8 ENPP2 STIP1 GM2A ADIPOR2 SLC16A6 PSMC4
CCL4 ECE1 LRRC59 MRPS10 SLC23A1 TM9SF2 HAT1 SLC7A11 MLEC SLC25A30 MACC1 DAAM1 ERG28 HAX1 CRELD2 OR3A2 HSPA9 PIK3CB NOL7 SERTAD2 NEMP1 TLR10 DDAH2 CCDC88A SEZ6
FADS2 ST13 PICALM PDIA3 SRXN1 PGK1 PRPF6 COTL1 DUSP3 SLC25A21 BLNK SNRNP200 ACTG1 CDKN1C DNAJB1 PPIP5K2 IL10RA NFKBID UTP20 SSH1 CD47 DMXL2 TMEM205 CCR2 USP39
CHORDC1 NR4A3 AHSA1 MUSK CDPF1 LMAN1L PTPN6 GMNN ATE1 RHOC NAB2 HSPA8 RASSF2 HERPUD1 VAV1 CTR9 TLE3 NUDT5 DAXX WDR7 CARD11 AEBP1 AKIRIN1 HEATR5B SMIM29
GYS1 ATP6V0D1 SLC25A44 GRK3 RPS6KA1 CCDC85C DENND1B SAMM50 PTPRU ZC3HAV1 TMEM9B ACTR2 DHCR7 GRN FCRL5 HDAC1 CD53 HSPA5 ANXA6 GHITM VCL MYBPC2 TNS3 SEC23B MRPS23
TMEM170B NFAT5 NDUFB4 SIGLEC10 RAD51AP2 IQGAP1 PWWP3A GNG2 EMP3 GOLGA8N NSF ATP2A2 KCNK10 RHOF ITFG1 AARS1 LYN XPNPEP1 CLEC17A KYNU PPIB CCL22 WDR1 SRGN TOX4
KDELR1 ANKRD33B RGS22 RUBCN KIAA0930 TOB1 TNFRSF11A SEC24D TFEC CFH CAP1 DNASE2 EGR3 COPZ1 PGAM4 B4GALNT1 JAG1 UGCG MANF PCDHGC3 PLEK DESI2 GATM SLC24A3 PLAGL1
BCCIP DNPEP ANKRD44 PRPF3 FAM81A PBOV1 RILPL2 SNX10 SPOPL SAFB USP21 NCKAP1L ABI3 HSPH1 GNAS NUMBL SLC15A4 CCDC86 ARHGAP17 LY86 ZFAND2A ACD RCOR1 DR1 NECTIN1
HLX CD72 SLC6A20 PRXL2B RRP15 LRP10 SLC35D1 SP140 DMAP1 LPXN INPP5D OGDH SCGB1D1 HDAC9 TTC1 SLC7A7 RPN1 NRAS BST2 TAOK3 MLXIPL AHNAK2 TIMP2 BSPRY CCDC50
JAZF1 ANTXR2 BCL9L PSMD1 METAP2 RNF40 SYNPO FDPS SCARA5 PPME1 ADAM19 ARHGAP31 PSMA6 IRF5 FANK1 SNRNP25 PARP9 PDIA4 PSMD11 MYL12B SND1 IFNLR1 SEC61B SYAP1 GLYATL2
MFSD1 PEAK1 MAPK13 CD5 SETD3 POTEF ALG12 DAGLB TPM4 WDR46 WARS1 PARVB AKAP11 ERP44 SH2B3 TNFAIP8 NUDCD1 HSD17B4 EGR1 APOBEC3G DENND5B PHACTR1 COPB1 MS4A1 RAB30
XYLT1 IQSEC1 IL21R SCD RGCC DIAPH1 CYP8B1 LDLRAP1 CAPN1 CD180 GEN1 ARFGAP3 ATF7 SLC31A1 QPCT ATG4A STK39 HSP90AB1 SLC1A4 OSTF1 MCOLN2 SLC6A4 PKN1 BICDL1 LIX1L
HSP90AA1 MYO5A RALGPS2 METAP1 PIGT NR4A1 CSNK2B ARL6IP5 DOK3 NAPSA FBLN1 LRRK2 LDHA IRAG2 CALR PTPRC ITGA2B MAP1B NRROS RPN2 MAPKAPK3 PPARGC1B KLHL14 RNF11 HDLBP
ATP2B4 CYSLTR1 IFI30 TMEM109 ZFP36L1 GBE1 ACSL3 ARID3B POU2F1 IER5 VMP1 FCGR2B VPREB3 SOAT1 SEMA4F GPR132 TMCC3 PPP6R1 CD82 JAK2 PLAA ITGB2 PTPRJ PSMD14 HAUS7
MLF2 ABAT IRF2BP2 PKM PSMD3 FCHSD2 PPP1R18 CCT3 HYOU1 EMC7 PACSIN1 TP53I11 CD48 ADGRG5 CD84 DIPK1A GPATCH4 EGFL7 SKAP2 TLR4 GAPT IDH3A UQCRC2 SWAP70 GOSR1
MGLL CHI3L2 KIF20B FES PLP2 MAPRE3 HSPA1B PDIA6 PAG1 SLC35B1 CD86 HSD17B12 AUP1 KCTD5 TRPM4 CPXM1 LDAF1 RAC2 CCDC69 TMX2 AP2B1 TTYH3 CYTH4 ENO2 WNT10A
JUN USB1 NUP93 PEA15 MYO7B RREB1 PSMC3 BUD23 ATP6V0A1 DNAJB11 CORO1C SLC7A8 ATP10D HSP90B1 FCRLB PDXDC1 FYTTD1 HMOX1 PIK3AP1 TMEM38B PSMD12 SMIM14 MAP4K1 GSR MAN2B1
AKAP13 CLIC1 TAF12 MAGOHB TCN2 SPIB MAPKAPK2 PRICKLE1 UBC PRKCD STT3A ARPC2

Gene set: GSE116810 2 V 1 SELINEXOR HUMAN
Study: GSE116810
